Organism: Homo sapiens
Source: Enrichr library RNAseq Automatic GEO Signatures Human
Set type: genes differentially expressed between conditions of a GEO RNA-seq study

Up-regulated or higher (250):
TPX2, CDC25A, E2F1, PBK, RUMY2, KIF22, H2AC21, NASP, SNRNP25, H2BC10, PRIM1, RRM2, HMGB3, RFC4, PARP2, H3C1, ATAD2, HSP90AB1, CKS1B, MCM10, MAD2L1, DHFR, HELLS, E2F2, MCM4,
RAD54L, PAICS, DEPDC1, RAD18, PSMC6, BUB1B, CENPU, SNAP25, XRCC6, ZNF724, CCNB1, CPAP, LAS1L, MCM7, NCAPG2, H2BC11, CENPA, MRPL55, CKS2, FEN1, SLX1B, UNG, RAD51, PSMD1, RFC1,
H4C2, WDR76, SLBP, RP11-290L7.3, ESCO2, SLC37A4, VRK1, CDC6, LSM3, CDT1, TUBG1, SACK1D, RRP7A, SGO2, HAT1, CHAF1A, PSMA2, TK1, CDCA2, ARHGAP11A, GINS2, TUBB2A, H1-1, RP11-423H2.1, TCF19,
UBASH3B, PTMA, TRIP13, CDC20, TUBB, POLE3, ARHGAP19, SEPTIN9, RP5-864K19.6, DSN1, POLE2, ZWINT, HSPE1, BLM, CENPH, MELK, CACYBP, CENPM, ATAD5, BRIP1, DDX46, CDKN3, H3-7, LDHA, NT5DC2,
PLXND1, LIG1, SLC25A10, HSP90AA1, CBR1, H3C13, CCNF, ORC1, FSCN1, HJURP, ARRB2, SRSF4, FBXO5, TPI1, SMC4, H2BC15, RFC5, MCM6, DEPDC1B, SPDL1, STRA13, RP11-51F16.8, POLD3, GLO1, TBX2,
MSH6, TACC3, CSPG5, NUP205, MCM8, PCNA, HAUS1, ORC6, EME1, FANCG, RFWD3, TIPIN, GINS1, SPC24, PCLAF, NUSAP1, RP11-618P17.4, PPIH, CDC45, FANCA, RPA1, CDK1, RGS4, TUBB6, CDCA8,
COX6A1P2, USP39, RP11-552F3.12, BUB1, SKP2, RBBP7, PSMA3, RP5-1052I5.2, PRPS2, CCNE2, RP11-673C5.1, CDCA7L, KIF20B, TTK, GPRIN1, TRAIP, CLSPN, FANCI, GMNN, HMGB1, ERCC6L, NUP85, ZNF878, TUBB3, ALYREF,
H3C12, NCAPG, H4C1, CHAF1B, PPP2R1B, NUP93, SMS, PKMYT1, PTGES3, PLK4, ARRDC4, MRPL39, DNA2, SNRPA1, NCAPH2, SOD1, YWHAH, AC004381.6, CSE1L, SELENOW, DCLRE1B, WDHD1, POLA2, FIRRM, HLTF,
MSH5, CCHCR1, KIF15, DPYSL3, HAS2, EXOSC9, RRM1, KIF18A, RPA2, SNRNP70, TXNIP, RUMY4, CCN1, CKAP2, PGAM1, RFC2, SLC2A4RG, TYMS, KPNA2, WRAP53, ARHGAP20, RAD51AP1, HAUS8, KIF11, RP11-603J24.9,
CHEK2, CCNA2, ASF1B, MCM3, RNASEH2A, APOBEC3B, GTSE1, MCM5, NCAPD3, RPS3AP6, MIS18BP1, AC009950.1, KIF23, PSRC1, EXO1, H2AZ1, H1-5, H2AC4, UAP1, MYBL2, H2AC11, ADAM19, CHTF18, DTL, HMMR

Down-regulated or lower (250):
AARS1, ABCA10, ABHD17C, ABLIM1, AC127070.1, ACY1, ALDH1L2, ANKRD42, ANO10, ANTXR1, ANTXR2, APOL6, ARHGEF2, ARHGEF4, ARSG, ASNS, ASNSP1, ATG2B, ATMIN, ATP2B2, ATP8B4, BDKRB2, BEX2, BFSP1, BMS1P12,
BTG1, C11orf96, C6orf89, CARD6, CCDC92, CCNB1IP1, CCPG1, CEBPB, CEBPG, CHIC1, CHRM1, CITED4, CLCA2, CLDN12, CNST, COMT, COXFA4L2, CREBRF, CRELD1, CRELD2, CREM, CSGALNACT1, CSGALNACT2, CTD-2006C1.13, CTH,
CTHRC1, CYP51A1, DCAF10, DDIT3, DEPTOR, DNAJB11, DNAJB9, DNAJC16, DNAJC3, DNASE2, DUSP10, ECM2, EDEM3, EEF1A1, EIF1, EIF4B, EIF4BP7, ERAP1, ERG28, EXOSC6, FBXO25, FBXO32, FLRT2, FNDC3A, FOXR2,
GABRB3, GARS1, GBA1, GCC1, GPR85, HBE1, HDAC5, HERPUD1, HOXB2, HOXB9, HSP90B1, HSPA5, HSPBAP1, HYOU1, ICAM1, IDH1, IL11, IL17RA, IL21R, IL6ST, INHBE, INO80C, IRAK2, IRGQ, ITGA1,
ITGA10, ITGB8, ITPRIP, ITPRIPL2, KCNF1, KCTD15, KCTD8, KDM7A, KLF4, KLF5, KLHL24, KLHL42, KYNU, LAD1, LAMB3, LARP6, LINC00680, LNPEP, LOC102724560, LRP1, LZTFL1, MANF, MAP1LC3B2, MAP7, MARS1,
MAST4, MCAM, MCF2L, MCL1, MIA2, MMP10, MSI2, MXD1, MYO5BP2, NAMPTP1, NBEA, NBPF20, NBPF4, NCDN, NCR3LG1, NEURL2, NFAT5, NNMT, NOP53, NPC1, NT5E, OPTN, OSTM1, OVCA2, P2RY11,
PAPPA2, PC, PCDH9, PCF11, PCK2, PCSK1, PDE4D, PDIA4, PEX12, PGPEP1, PIGM, PPEF2, PPM1H, PPP1R10, PPP1R15A, PPP1R3F, PPP1R9A, PRKCSH, PRKG1, PRUNE2, PSKH1, PSPH, PTPRCAP, PXK, RBM47,
RIMOC1, RNF13, RNF41, RP11-466H18.1, RPL13A, RPS16, RPS6KA2, SCARA5, SCUBE3, SERPIND1, SERPINE2, SESN2, SHC2, SHC3, SHMT2, SIL1, SLC12A6, SLC14A1, SLC16A4, SLC16A6, SLC1A5, SLC25A45, SLC2A13, SLC2A6, SLC33A1,
SLC36A1, SLC38A2, SLC3A2, SLC41A2, SLC6A9, SLC7A11, SMIM10L1, SNHG32, SORL1, SPRED3, STC1, STEAP3, SYF2, SYT1, SYT11, TAPT1, TBCEL, TCP11L2, TGIF1, THSD4, TMC7, TMEM41B, TNFAIP3, TNFRSF9, TP53TG3B,
TPP1, TRIB3, TRIM51, TRIM8, TSPAN11, TTC13, TTC17, TUBE1, UBE2F, UBIAD1, UNC13A, VPS13C, VWF, WARS1, WASHC2C, WDR25, WDR45, XIAP, XPOT, ZC3H12C, ZDHHC14, ZNF181, ZNF252P, ZNF460, ZNF594

Set: Bromouridine Ip Chase Bric-Seq GSE126784 1
Study: GSE126784
